CPC006 PL21 6H-b675700.cdx-0.04
Homo sapiens, Enrichr library LINCS L1000 Chem Pert

Set type: genes differentially expressed after treatment with a drug or compound
Resource: https://clue.io/

Up-regulated or higher (122):
- APMAP (adipocyte plasma membrane associated protein)
- ITGB5 (integrin subunit beta 5)
- AGPAT2 (1-acylglycerol-3-phosphate O-acyltransferase 2)
- GADD45A (growth arrest and DNA damage inducible alpha)
- FAM30A (family with sequence similarity 30 member A)
- NREP (neuronal regeneration related protein)
- NR3C1 (nuclear receptor subfamily 3 group C member 1)
- TMEM230 (transmembrane protein 230)
- RFX1 (regulatory factor X1)
- RIMS2 (regulating synaptic membrane exocytosis 2)
- POP5 (POP5 ribonuclease P/MRP subunit)
- PLSCR2 (phospholipid scramblase 2)
- APEH (acylaminoacyl-peptide hydrolase)
- PRX (periaxin)
- SLC29A1 (solute carrier family 29 member 1 (Augustine blood group))
- TRPM3 (transient receptor potential cation channel subfamily M member 3)
- NR0B2 (nuclear receptor subfamily 0 group B member 2)
- FBXO9 (F-box protein 9)
- CDHR1 (cadherin related family member 1)
- SNAPC3 (small nuclear RNA activating complex polypeptide 3)
- C11ORF48
- GJB3 (gap junction protein beta 3)
- NR4A2 (nuclear receptor subfamily 4 group A member 2)
- ZNF586 (zinc finger protein 586)
- NBR1 (NBR1 autophagy cargo receptor)
- MELK (maternal embryonic leucine zipper kinase)
- ABCA1 (ATP binding cassette subfamily A member 1)
- AP2S1 (adaptor related protein complex 2 subunit sigma 1)
- CD81 (CD81 molecule)
- IGHM (immunoglobulin heavy constant mu)
- PPP2R5D (protein phosphatase 2 regulatory subunit B'delta)
- SLC35E2A (solute carrier family 35 member E2A (pseudogene))
- EP300 (EP300 lysine acetyltransferase)
- TCF7 (transcription factor 7)
- PLS3 (plastin 3)
- SERPINB3 (serpin family B member 3)
- DR1 (down-regulator of transcription 1)
- HSPH1 (heat shock protein family H (Hsp110) member 1)
- CRB1 (crumbs cell polarity complex component 1)
- SERPINB13 (serpin family B member 13)
- SLC38A6 (solute carrier family 38 member 6)
- BEX4 (brain expressed X-linked 4)
- ASRGL1 (asparaginase and isoaspartyl peptidase 1)
- SLC38A7 (solute carrier family 38 member 7)
- PLXNB1 (plexin B1)
- COPS7B (COP9 signalosome subunit 7B)
- DICER1 (dicer 1, ribonuclease III)
- PTMA (prothymosin alpha)
- CAPN11 (calpain 11)
- PLXDC1 (plexin domain containing 1)
- ENPP1 (ectonucleotide pyrophosphatase/phosphodiesterase 1)
- PODXL (podocalyxin like)
- CLN3 (CLN3 lysosomal/endosomal transmembrane protein, battenin)
- ABHD6 (abhydrolase domain containing 6, acylglycerol lipase)
- PTK2B (protein tyrosine kinase 2 beta)
- SPPL2B (signal peptide peptidase like 2B)
- CASKIN2 (CASK interacting protein 2)
- ITGB4 (integrin subunit beta 4)
- SSTR3 (somatostatin receptor 3)
- LSM14A (LSM14A mRNA processing body assembly factor)
- RAB11B (RAB11B, member RAS oncogene family)
- TMEM258 (transmembrane protein 258)
- HAX1 (HCLS1 associated protein X-1)
- SOD2 (superoxide dismutase 2)
- ERLIN1 (ER lipid raft associated 1)
- MNAT1 (MNAT1 component of CDK activating kinase)
- MEIS3P1 (Meis homeobox 3 pseudogene 1)
- SLC30A10 (solute carrier family 30 member 10)
- CYLD (CYLD lysine 63 deubiquitinase)
- PLSCR4 (phospholipid scramblase 4)
- MAP2K2 (mitogen-activated protein kinase kinase 2)
- CORO1A (coronin 1A)
- RNASEH2A (ribonuclease H2 subunit A)
- RFPL2 (ret finger protein like 2)
- C5 (complement C5)
- MARS1 (methionyl-tRNA synthetase 1)
- HSP90B1 (heat shock protein 90 beta family member 1)
- CDK16 (cyclin dependent kinase 16)
- AOX1 (aldehyde oxidase 1)
- BSPRY (B-box and SPRY domain containing)
- MTMR7 (myotubularin related protein 7)
- SRC (SRC proto-oncogene, non-receptor tyrosine kinase)
- CSF2 (colony stimulating factor 2)
- APOC1 (apolipoprotein C1)
- DPY19L2P2 (DPY19L2 pseudogene 2)
- UBE2C (ubiquitin conjugating enzyme E2 C)
- IGFBP1 (insulin like growth factor binding protein 1)
- LRFN4 (leucine rich repeat and fibronectin type III domain containing 4)
- ERBIN (erbb2 interacting protein)
- SYNRG (synergin gamma)
- APOA1 (apolipoprotein A1)
- CD40 (CD40 molecule)
- GYS1 (glycogen synthase 1)
- SMC1A (structural maintenance of chromosomes 1A)
- PLXNA1 (plexin A1)
- FNBP1 (formin binding protein 1)
- ERC2 (ELKS/RAB6-interacting/CAST family member 2)
- NCR3 (natural cytotoxicity triggering receptor 3)
- CDC14B (cell division cycle 14B)
- BTD (biotinidase)
- SRPK3 (SRSF protein kinase 3)
- PLP1 (proteolipid protein 1)
- POLR3F (RNA polymerase III subunit F)
- PLVAP (plasmalemma vesicle associated protein)
- MTHFD2 (methylenetetrahydrofolate dehydrogenase (NADP+ dependent) 2, methenyltetrahydrofolate cyclohydrolase)
- SPN (sialophorin)
- SYNGR3 (synaptogyrin 3)
- HLA-DRA (major histocompatibility complex, class II, DR alpha)
- ANKRD12 (ankyrin repeat domain 12)
- PHGDH (phosphoglycerate dehydrogenase)
- FGF14 (fibroblast growth factor 14)
- COPS8 (COP9 signalosome subunit 8)
- ADH5 (alcohol dehydrogenase 5 (class III), chi polypeptide)
- ASPN (asporin)
- LONP2 (lon peptidase 2, peroxisomal)
- SRGN (serglycin)
- MMP1 (matrix metallopeptidase 1)
- SQLE (squalene epoxidase)
- CCNB1 (cyclin B1)
- DVL1 (dishevelled segment polarity protein 1)
- SPINK2 (serine peptidase inhibitor Kazal type 2)
- TBC1D1 (TBC1 domain family member 1)

Down-regulated or lower (60):
- ACOT7 (acyl-CoA thioesterase 7)
- AP3D1 (adaptor related protein complex 3 subunit delta 1)
- APOE (apolipoprotein E)
- APOOL (apolipoprotein O like)
- ASB4 (ankyrin repeat and SOCS box containing 4)
- BAIAP2 (BAR/IMD domain containing adaptor protein 2)
- BEND5 (BEN domain containing 5)
- BTF3 (basic transcription factor 3)
- BUB1 (BUB1 mitotic checkpoint serine/threonine kinase)
- CALCB (calcitonin related polypeptide beta)
- CALU (calumenin)
- CAPRIN1 (cell cycle associated protein 1)
- CAPRIN2 (caprin family member 2)
- CCKBR (cholecystokinin B receptor)
- CCNA1 (cyclin A1)
- CD68 (CD68 molecule)
- CDK2 (cyclin dependent kinase 2)
- CEMP1 (cementum protein 1)
- CNOT4 (CCR4-NOT transcription complex subunit 4)
- COMT (catechol-O-methyltransferase)
- CTAG2 (cancer/testis antigen 2)
- CTNNA1 (catenin alpha 1)
- DGCR6L (DiGeorge syndrome critical region gene 6 like)
- DNAH3 (dynein axonemal heavy chain 3)
- DNAJC9 (DnaJ heat shock protein family (Hsp40) member C9)
- DUSP7 (dual specificity phosphatase 7)
- EFHD1 (EF-hand domain family member D1)
- EIF1 (eukaryotic translation initiation factor 1)
- EIF3M (eukaryotic translation initiation factor 3 subunit M)
- ELF4 (E74 like ETS transcription factor 4)
- ERG28 (ergosterol biosynthesis 28 homolog)
- ETS2 (ETS proto-oncogene 2, transcription factor)
- FAM50A (family with sequence similarity 50 member A)
- FEM1B (fem-1 homolog B)
- FN3K (fructosamine 3 kinase)
- FXR1 (FMR1 autosomal homolog 1)
- GCAT (glycine C-acetyltransferase)
- GCLC (glutamate-cysteine ligase catalytic subunit)
- GGA1 (golgi associated, gamma adaptin ear containing, ARF binding protein 1)
- IDH2 (isocitrate dehydrogenase (NADP(+)) 2)
- IHH (Indian hedgehog signaling molecule)
- IKBKE (inhibitor of nuclear factor kappa B kinase subunit epsilon)
- IL13RA1 (interleukin 13 receptor subunit alpha 1)
- ITFG1 (integrin alpha FG-GAP repeat containing 1)
- ITGBL1 (integrin subunit beta like 1)
- JADE2 (jade family PHD finger 2)
- LMO4 (LIM domain only 4)
- MSH6 (mutS homolog 6)
- NR5A2 (nuclear receptor subfamily 5 group A member 2)
- NRF1 (nuclear respiratory factor 1)
- OTUB1 (OTU deubiquitinase, ubiquitin aldehyde binding 1)
- PDCL (phosducin like)
- PEG3 (paternally expressed 3)
- SCRN1 (secernin 1)
- SKIC2 (SKI2 subunit of superkiller complex)
- STK10 (serine/threonine kinase 10)
- SUGCT (succinyl-CoA:glutarate-CoA transferase)
- TARBP1 (tRNA guanosine 2 -O-methyltransferase TARBP1)
- UBE3C (ubiquitin protein ligase E3C)
- ZNF451 (zinc finger protein 451)
